GSE216043 7 V 5 CISPLATIN HUMAN
Homo sapiens, Enrichr library RummaGEO DrugPerturbations 2025

Study: GSE216043
Set type: genes differentially expressed after treatment with a drug or compound
Resource: https://rummageo.com/

Up-regulated or higher (1355):
HES7, DBF4, PIWIL4, HERC5, OR10K1, CDK11A, PCDHA9, ASB6, UBAP2, CIP2A, SLC22A17, P2RY6, PLEKHA1, ZNF850, FAM107B, ZNF10, TRPM6, ESR2, GABARAPL1, MAPK14, RPL21, RAVER1, EIF3F, FSCN2, WFS1,
NUAK1, FLYWCH1, NSD3, SMC3, GIGYF2, MSX1, ZFP14, CCNF, DDX54, ZNF281, ZCCHC10, ZNF367, CFAP45, PLEKHA5, ZNF426, SRSF10, BLVRB, GSAP, PLEKHM1, EFNB1, HES2, CLU, RDH5, CDCP1, SYNC,
TDRP, SF3B2, MAFG, CALHM4, ABCA12, URI1, PHACTR2, GRIN3B, CNTROB, IRAG1, PLP1, ZNF646, PTCD3, WWC2, DGCR8, RSRP1, ILRUN, TBX2, HSP90AA1, DAAM1, DSTN, NSG1, AGPAT5, ZNF600, CTNNAL1,
GSK3B, ABCB4, H4C15, ANGPT2, ALPK3, DHX34, EMP3, GPR37, TEDDM1, RPS20, MEAK7, ZNF221, TRAM2, IPO5, SPINT1, TULP2, NUP50, INCENP, RPL23, TPM2, SH2D4A, TKT, ACE2, AOPEP, BUB1,
C1QTNF1, UPP1, DUSP16, MINDY2, NSA2, GAN, RBM15B, REXO2, QKI, CD81, CHST6, SMARCB1, PLEKHA6, CCNE2, PIAS4, REPS1, PPP1R12B, NRAS, KCMF1, COL7A1, MIMS1, ZNF200, CASP8AP2, CEP57L1, KLHL35,
EPS8L2, CRYAB, CYP7B1, GNL1, CUEDC1, ZNF257, ZMAT2, TMPRSS11F, MRGPRX1, KIAA1143, CSPP1, SUDS3, STAU1, KPNA3, CDK1, CYP2S1, GPR141, SRRM1, TPD52, SLC5A3, FZD2, SAP18, GADD45G, LRTOMT, FBXW7,
KRT7, CSNK2B, HOMER2, SMAD5, SGMS1, ZNF611, ACTG1, ELF2, ZNF761, ARHGAP5, MSH6, YJEFN3, TBL1X, TLE4, TRMT2A, RRBP1, RAB8A, RAB24, ZNF114, DNAJB1, ABCC5, ZBTB38, IST1, IDS, SPATS2L,
SAV1, CFAP53, DST, NEK2, RPS19, DYNLT4, SLC13A5, HNRNPUL1, ZNF331, ABCF1, PPP3CA, CLSTN2, FZD7, PUM3, COPS6, UBA52, ZNF709, ATXN3, NIN, KDM2A, NUP58, C2CD3, ZDHHC15, SNRNP200, KIF20A,
SHMT2, ZNF570, PHF11, MYOF, SLC25A23, NIBAN2, PCBP2, SERTAD2, SORBS3, RHOBTB2, DNAJA2, SAFB2, MYBL1, GARIN1B, PHACTR1, FTL, SLC52A1, MYO6, CDX2, COL27A1, SMARCD3, GFPT1, SEMA5A, HLA-A, PAQR4,
CALCOCO2, NLRC3, CMBL, RB1CC1, KRI1, RELT, SPAG8, OR52A1, SYT15B, RAB6D, PPME1, ATP5MG, THOP1, FRMD4A, MAOA, SPINK9, PLXNA1, EMILIN2, PCNT, QTMAN, JPH2, SESN2, PDS5B, FAM193A, ZNF235,
PIWIL3, MC2R, ZNF84, GNA11, NOTCH1, NXPE3, PPP4R2, SRRM4, SUFU, SKA3, UTP18, CEP55, ECHDC2, GSTO1, UBXN7, UBE2H, WDR45B, NFAT5, PLEKHA3, ARHGAP31, KIF6, GSR, ANKRD65, TMEM165, HSP90AB1,
RPL22, FBXW10, IGBP1, RAPGEFL1, EIF4A3, MAN1A2, SMC4, KIAA0930, RNF24, PDGFRB, RNASE1, CHRAC1, DLC1, LIN28B, RARG, DHX38, COBLL1, POLR1A, ADAM18, ANKRD49, KHDRBS3, CDPF1, CRLF1, CLSPN, DUSP4,
SMN1, ATAD3C, SULT1A3, MYH15, NSMF, H2BC1, NUMA1, MSANTD3, TP53RK, ELOF1, EME1, MFAP1, USP33, APOLD1, ZWINT, DALRD3, DMWD, ZNF585B, ADAM10, YBX1, KIF13B, ZNF7, MUC20, DHX37, PTPN11,
ADM5, CENPF, LENG1, MYL9, POLE3, PTTG1, GRID1, ZFP2, ELAPOR1, DESI2, FZR1, KMT2A, RBMX, SRXN1, ZNF414, NUSAP1, SLC7A6OS, ZFR, KCNC4, CDK14, TNN, NDRG1, SNX24, DLG1, BNIP3,
WIPI2, WARS2, DNASE1L1, SBF1, RPL36A-HNRNPH2, TINCR, SPAG9, SETX, MAGEA2B, PDLIM1, CBL, DDX52, MYRFL, PIK3R2, NECTIN4, USP48, RAB30, MFSD12, CCDC34, HMGB2, RYBP, EEIG1, ZNF354A, SMCHD1, BCAT1,
ANLN, WDR97, LATS2, FRS2, NDRG2, RPS6KA5, ITFG2, YAF2, DDX27, HBEGF, ELOB, C4orf17, ZNF395, EIF3L, SKI, SLC1A4, TIMP3, PTPN12, PLOD2, ABHD8, ZNF24, RPLP1, NAT8, TCF7, NHERF2,
FBXW2, MON1A, PHLDA3, FRMD4B, PTAFR, ZNF677, CDCA5, RBM38, LOC112694756, SLC38A1, HOXC13, SNX6, PLXDC1, HHIPL2, RC3H1, ITPRID2, DONSON, ARHGAP35, B4GALT6, CCL26, SWAP70, DAB2, LRP10, POLR2J3, RBM15,
NDE1, DTNB, ELF3, CCNG2, HIVEP2, CDC25A, SYNGR2, RAD21, OR5H14, SLC6A12, TET1, DNAJC8, SPTBN1, DDX19A, CDT1, FIBCD1, SIRT7, SLU7, LRIF1, LAMA1, LUZP1, TMC1, CGN, GNPDA1, ZNF148,
FANCB, ZNF592, TYW3, IQGAP2, ABHD4, PVR, TSPYL2, SMARCC2, AKAP8, STN1, WWP1, ECI1, SERINC5, SLC2A3, MRPS27, UTP23, LHX4, SLC48A1, ZNF106, CASK, CCDC92, SPTLC2, DPEP3, HECW2, PDCL,
BEST4, MKI67, LBHD1, UBXN11, DDB2, PITPNC1, DNMBP, LIMK2, SIAH2, NFKBIA, ZNF286A, THSD4, NT5DC3, SETD1A, MAFK, KMT2E, NRP2, SEMA3B, QSER1, MDM4, WIPF2, PPAN-P2RY11, TIMM44, PRRG4, AMOTL2,
TTC14, MXD3, SLC25A3, CHORDC1, ROCK1, HJURP, BEST1, MAFA, KPNA6, CDK12, DNAJC7, S100A4, PNRC1, WASF2, TMEM65, TBX3, KIF2C, BFSP1, UBAC1, INO80B, ZFP36L1, USP21, NSFL1C, ERC2, RPL18A,
PQBP1, ITK, RPL32, ASAH1, NRN1L, SLC2A8, MORN3, POTEF, ATP1A4, HSPA4, AXIN2, OLFML1, PLIN2, IL27RA, CPAP, FECH, PEX10, SIN3A, VASN, RAB3IL1, GPR37L1, ATP1B1, NUDT4, BEND6, RBBP4,
TXN2, HIPK3, ABCC2, FAXDC2, SH3RF1, CCND2, USP12, ENOSF1, ZNF701, EIF4B, ZNF845, RNF10, ATL3, MUC16, ATAD2, KDM3A, CEPT1, CAMSAP1, HSPA13, KLF8, RIPOR2, TIPE3, TLR3, EMP1, SRSF4,
ZNF585A, CAPN2, NIPAL1, GPRC5A, TPT1, CREBBP, ACIN1, KHSRP, VNN2, SLC6A6, TMEM81, SLK, AKR1C2, PRR15L, PPM1A, WWC3, MORN4, VPREB3, DEPP1, SLC4A5, JCAD, LUC7L3, HSPH1, SLC22A25, IER5,
ZFC3H1, IFT25, NFIB, C4B, PPP2R5E, NDC80, FLNA, RPS27L, PTTG1IP, RASSF3, MND1, ZNF571, BRD10, TPX2, TRIML2, CHD8, SNED1, STK17B, SH3RF2, BBS5, TUBB2B, NPIPB3, PNN, LARP1, PPP2R3C,
RHPN2, SPDL1, MLLT11, TNRC18, PSMD2, UBE2K, RBM17, YPEL1, TTC9, CREBZF, ZBED1, SLC26A2, OSTM1, L1CAM, RESF1, MARK4, CLIP1, RTP1, LAMP1, GRAMD1B, TCF7L1, BKGD, FHL2, TAF3, KIF3C,
SLC4A3, AKAP13, STX1B, PANK2, ACTG2, EME2, MARCHF6, JAG1, BMP1, SLC16A1, ASTN2, CCAR1, PITX1, YBX2, SYTL3, LY6G5B, DNAJC5, MNMIP1, STX2, RAB31, CDC37, NANOGNB, SIK2, SLA2, RAB11FIP1,
DRD5, S100A7, GJD3, TRPM8, FXR1, STON2, ZNF703, HOXC6, SOAT2, TMEM132B, ST8SIA3, MMP24, MYCT1, PTMS, GRIN2C, MAB21L4, MDM2, DBN1, PAGE4, SRPK1, FKBP11, TINAGL1, KTN1, FBXO2, ZBTB11,
PPM1H, ALPP, SMIM24, E2F7, TBC1D4, LARP7, TTL, GGTLC2, RPL14, HAPLN1, NPAT, PARVB, GTSE1, BCAR1, PTBP3, MXD1, DIAPH3, GADD45A, LBR, FASN, MED13, TOPBP1, ARMCX4, PCF11, YY1,
SENP7, NOLC1, CCDC38, YTHDC1, CLIP2, SLFN12, ISX, RNF213, MRE11, RFX1, DUS3L, FLII, MAP2K7, ACBD3, SORBS1, PERP, SLC16A10, BICD2, CDKN3, NPDC1, AURKAIP1, HOXC4, STK24, SAP30L, CGNL1,
SYDE1, SMAD3, FAM177A1, SLC27A1, DUS4L-BCAP29, TUFM, SLC35E4, GOLGB1, SMOX, S100P, LCOR, WSB1, SMARCD1, CCNB1, DUOX2, CNDP1, DOCK8, KRR1, PABPC4, ZDHHC9, P2RX7, SPX, MRPL40, POM121C, EPAS1,
GALR2, FOXI3, ARID4B, KLF3, RARA, FOXD4L3, LOXL2, MCM3, UBE2Z, ATG2A, GAST, SPECC1, TRIM4, RBM25, S100A14, TLN2, ETV3, UBXN8, OTULIN, BRD1, EDA2R, PRR11, MIER3, ACADVL, PINLYP,
TXLNA, SULT1A2, CEP97, PRDX1, FOXN3, SNX27, MTHFD2, NSD2, RBPJ, RPS16, DNAJA4, DGKD, LOC102724023, POLA1, VOPP1, SLC12A8, GRHL2, RPL39L, RORA, TNPO1, HNRNPL, SBNO1, ING3, GFOD2, EIF3H,
SPTAN1, ZNF208, DDX56, LCK, CEP95, PHGDH, CKAP2, ZNF507, PPP1R15B, RPL38, ASNS, ALPG, SQSTM1, SLFNL1, TAF8, C1orf116, PPP5C, IPO7, SART1, AKAP12, CCDC93, SGK1, CXXC1, GPR161, SMNDC1,
SSRP1, COL17A1, BPNT2, KCNJ14, RBFOX2, PI4K2A, CREBRF, CASTOR2, NQO1, DYNC1LI2, SERBP1, EIF2S2, CISD1, GTF2A1, NCOA3, STK17A, DCP2, CCDC59, EZR, BRD4, ABHD12B, ECI2, BCAM, RFTN1, GLCCI1,
CENPT, GCNA, BHLHE40, RBM41, PROSER2, IRF2BP2, ATAD3B, PLEKHM2, LRRC58, COG1, ZACN, DCAF4L1, IKBIP, EDRF1, CRIPTO, BRWD1, FUNDC2, SLC6A2, SERTAD4, ARHGAP30, GNB1L, KYAT1, STXBP6, CDA, RC3H2,
HELLS, NCAPH, KATNA1, TTLL4, ST13, DIP2A, BBC3, EIF2B4, JARID2, GPX2, AFF3, ZSCAN18, MARCKS, B3GNT9, NENF, TNNT2, KLHL36, PTCD1, USP36, PPP1R10, SLC25A21, AP2M1, TVP23A, FAM13A, TGFBR3,
MX1, SLC3A2, REV3L, AKR1C1, ZBTB43, ANKRD33B, CADM1, BCL2L1, GGT6, RPL15, HPD, SF3B1, PHTF2, FAM20B, FBXW11, SGTA, SERTAD1, OR2C3, KIF13A, SRGN, NWD1, TMUB2, PLPP3, PARP2, STON1,
XAGE3, C1orf52, MFN2, GRIP2, SNRPN, KPNB1, GBP4, TGFB1, SMOC2, USP43, ASXL1, CDCA2, LDHA, PWP1, TTR, BRD8, UHRF1, TUBB2A, BCCIP, PPP1R3F, LRP2, TMEM184A, BNIP3L, SIGLEC6, FAM111B,
DCDC2, ZNF554, SRGAP2, YBX3, RTF1, KLHL5, TRIM71, CEMIP2, MSH3, STC2, MED13L, FDXR, RANGAP1, SNX16, STK38, GNG4, NUCKS1, FOXO1, PRKAR2B, CHD1, UBXN1, BMP7, CENPQ, KHDC4, KPNA2,
RPAP3, CDC5L, RRAGC, SPAG1, SCRT2, PCDHA12, BRD7, EBNA1BP2, HSPA4L, KIAA0232, CNNM2, MDN1, SLC4A11, SLC11A2, NDUFB9, MASP2, PTRHD1, HEG1, KCNK1, CBARP, SRGAP2B, CR1, NAP1L1, POLD3, FMNL2,
LZIC, GNAL, ZNG1F, RCC1, FAM162A, NSUN5, PLCL2, ANKRD2, NOSIP, GAS7, ABCB6, PRKAA2, CCDC150, H2BC13, TREH, VPS4B, POLH, GPANK1, LRCH1, MARVELD3, WTIP, CDK11B, ANXA8L1, TPR, HP1BP3,
SLC22A2, PARD6B, MIXL1, C6orf132, HOXC10, FTH1, UTP20, NR1H2, POLR3GL, PRDM1, LRRC75A, NFKBIZ, SYNJ2, GDPD5, LYRM4, UBA2, RBMS1, CCDC117, TACC1, GCLM, TRPM1, PPL, NPPB, KALRN, WRNIP1,
POM121, ALDH2, EMSY, STX3, AGER, PALLD, SLC20A1, SGPL1, GDF15, ROCK2, SLC25A6, IDH3A, GPS2, PPM1D, SLC40A1, KMO, APOBEC3D, RAB10, FABP3, TLR6, LIPH, NRDE2, PNISR, RFX3, TMEM229B,
MICAL3, KDM5A, CCP110, NCAPD2, YPEL5, CDH15, RAPGEF3, GATAD2A, CDK5RAP2, RPL11, POTEH, KCNMB4, IAPP, FREM2, BASP1, RNF17, TRIM14, LCAT, GOLGA8B, ENTPD1, REXO4, IFFO1, SFSWAP, DDX3X, CARD6,
PRPF6, IGDCC3, MCPH1, ATXN2, DNAJB7, SYF2, TRIM25, EDIL3, BAG5, SLC60A1, FOXC1, CRCP, H2AC1, SRRT, DKC1, SMG1, GIT1, CDKL3, H2AC21, VPS72, IPMK, PLAGL2, THEM5, CLSTN1, TOB2,
UBL4A, ANKRD1, PPP1R15A, TNPO2, CTBP2, HIVEP1, ZFP91, TBC1D12, GCC2, EGFR, SNF8, ASDURF, SLC13A1, HMGXB3, OSBPL3, MRPS5, SEC63, ISYNA1, XRN2, DSPP, DDA1, KPNA4, ANKRD9, KATNBL1, MROH6,
PAX3, SND1, ANKZF1, AJUBA, TMEM161B, PLK3, C5AR1, TXNRD1, CABP7, CLDN15, NUBP2, EPHX1, CTCF, UBR4, MSL2, TNFAIP8L2-SCNM1, SIRPB1, RYR1, RPS23, FOXK1, NCF2, PPP2R5A, ELOVL2, ARHGEF40, EPB41L1,
NUF2, RPL36A, GGT1, NOTCH3, JUN, PPP1R2, CLK3, DNMT1, RPL13A, NELFE, NINJ1, INPP5D, CEP152, TTBK2, ILF3, NCOA7, BIRC3, TRIP12, UBASH3B, ASPM, P2RY14, FKBP14, SMPD3, MFHAS1, FAM169A,
ZNF292, SLC7A5, PA2G4, PRICKLE1, BTLA, HKDC1, EYA3, SPTBN2, ESF1, ZNF316, NME7, RPL28, CCN2, DNTTIP2, PLD3, MTF2, GRM4, TES, H2BC4, PALS1, MXI1, CYRIB, GXYLT1, IGF2BP2, MED4,
ITSN2, SOD1, APLP2, HSPA12A, TREML4, OSGIN1, GKAP1, RLF, CDK2AP1, TAS2R1, TAS2R4, SLC7A11, ZNF808, EHD1, SLC7A8, EFHD1, DENND2B, CSNK2A2, ANK1, MPC2, TPI1, MDP1, PRRC2C, S100A6, SOX4,
DDX3Y, LAMC3, MAPK6, TSC1, GRB14, RASA2, PHLDA1, NCAPG, TIMP4, SPPL2B, EFHC1, SMAD2, RRM2B, EZH2, TMEM131L, PRMT2, ALS2, SPRY1, GATA6, KEAP1, TENT5B, RANBP1, IRF1, CDC6, GINS4,
TOP2A, WDR1, APEX2, ARL6IP1, MED12, SPIN4, PTP4A2, DYNC1H1, PSMC1, TBCEL, TNIP1, BIN2, TMED7-TICAM2, C12orf57, PTPN14, WDR43, SPRING1, TRAK1, TAX1BP1, PPFIA1, CLTB, AMOT, AFTPH, UTRN, RAI1,
SKIDA1, CXCR2, ZBTB46, SPEG, TAGLN2, SPDYE2B, ZMAT3, UGT2A1, CCDC142, SMC1A, ATF3, RAP2B, IL3RA, OR4K13, SLC29A4, GCNT2, HOOK3, GSTP1, SSX2IP, TAF6, BCL6, PALM2AKAP2, PINK1, MBD4, LTB4R,
SHROOM4, ZNF470-DT, NAA35, DYRK1A, CCNYL1

Down-regulated or lower (1347):
AAAS, AARSD1, AASS, ABCA1, ABCA7, ABCD1, ABCG2, ABHD11, ABHD14B, ABLIM2, ABO, ABR, ACADS, ACHE, ACLY, ACO1, ACO2, ACP6, ACSL4, ACSM2A, ACSM3, ACSS2, ACTR2, ACTR6, ACY1,
ADAM8, ADAP2, ADAR, ADCY5, ADCY8, ADGRG1, ADH5, ADI1, ADISSP, ADO, AFAP1, AFAP1L1, AGA, AGPAT4, AHCY, AIF1L, AK2, AKR1B1, AKR7A2, AKT1, ALDH18A1, ALDH3A2, ALDH6A1, ALDH7A1, ALDH9A1,
ALG3, ALPK3, AMACR, AMDHD2, AMPD3, AMT, AMZ2, ANAPC11, ANAPC13, ANAPC5, ANKEF1, ANKFN1, ANKRD16, ANKRD39, ANKRD44, ANP32A, ANTKMT, ANXA5, ANXA6, ANXA7, AP3S1, AP3S2, AP5B1, AP5S1, APEH,
APH1B, APMAP, APOBR, APOC1, APOD, APOL4, APOOL, APRT, ARCN1, ARF4, ARHGAP28, ARHGAP8, ARHGDIA, ARID3A, ARL11, ARL13B, ARL15, ARL17B, ARL2, ARL6IP5, ARPC1A, ARPC4-TTLL3, ARPIN-AP3S2, ARRB1, ARRDC1,
ARSG, ART5, ARV1, ASCL2, ASF1A, ASIC1, ASL, ASPNAT, ASS1, ATF6, ATF7IP2, ATG10, ATG4C, ATIC, ATP1A4, ATP2A1, ATP2B3, ATP2B4, ATP5F1A, ATP5F1B, ATP5F1E, ATP5IF1, ATP5MC2, ATP5ME, ATP5MK,
ATP5PF, ATP5PO, ATP6V0E2, ATP6V1B1, ATP6V1B2, ATP6V1C2, ATP7B, ATP8A1, ATPAF2, ATPSCKMT, ATRAID, ATXN10, ATXN7L2, B2M, B3GALT6, B4GALT3, B4GALT4, B4GALT7, BAD, BAG1, BAHD1, BBLN, BCAS2, BCAT2, BCR,
BDH2, BEX3, BEX4, BEX5, BLOC1S4, BLOC1S5, BMP6, BOLA2B, BORA, BORCS7, BPHL, BRK1, BTBD2, BUD23, BZW2, C11orf71, C11orf98, C14orf180, C16orf95, C19orf73, C1GALT1C1, C1orf105, C1orf210, C1orf74, C1QBP,
C1QTNF3, C1QTNF6, C22orf39, C2orf72, C2orf76, C4orf33, C4orf46, C5orf15, C6orf89, C8orf88, CA12, CALM1, CALM3, CALR, CAMK1, CAMK4, CAND1, CAPN6, CAPNS1, CASP6, CASP9, CATIP, CAV1, CBR4, CCBE1,
CCDC134, CCDC152, CCDC167, CCDC25, CCDC33, CCDC51, CCDC8, CCDC80, CCL22, CCNH, CCNO, CCR7, CCT5, CD164, CD2BP2, CD320, CD47, CD55, CD9, CDCA7, CDK2AP2, CEBPA, CEBPB, CEBPD, CELSR1,
CENPM, CENPP, CERS4, CFAP20, CFAP68, CFAP97, CHADL, CHCHD1, CHCHD2, CHCHD7, CHD4, CHDH, CHGA, CHID1, CHLSN, CHMP2A, CHMP4B, CHN1, CHPF, CHPT1, CHST10, CHST12, CHST14, CHTOP, CHURC1,
CIRBP, CITED2, CKB, CKLF, CKMT1A, CLDN6, CLEC11A, CLEC1A, CLIC3, CLMB, CLMP, CLN3, CLN5, CLNS1A, CMAS, CMSS1, CMTM3, CMYA5, CNDP2, CNGB1, CNN3, CNOT6, CNPY2, CNRIP1, CNTNAP3,
COA4, COA5, COL6A3, COL9A3, COLEC11, COMMD3, COMMD8, COMTD1, COPS7A, COPZ1, CORO2A, COX17, COX18, COX6B1, COX7A2, COX8A, CPLX2, CPM, CPT2, CPZ, CRAT, CREB3L2, CREB3L4, CRELD1, CRELD2,
CREM, CRYBG3, CSTB, CTF1, CTNNB1, CTNND1, CTNS, CTPS2, CTSA, CTSB, CTSC, CTSH, CTSV, CXorf49B, CXXC5, CYFIP2, CYP2F1, CYRIA, CYSTM1, CYTIP, CZIB, DAD1, DAG1, DBI, DBNDD2,
DBNL, DCAF11, DCAF5, DCTD, DCXR, DDTL, DDX50, DDX51, DECR2, DEGS2, DENND2C, DESI2, DET1, DGCR2, DGCR6L, DHFR2, DHRS12, DHRS7, DLEC1, DLGAP3, DLX3, DLX4, DLX5, DMAC1, DNAAF11,
DNAI1, DNAJB11, DNAJB5, DNAJC19, DNAJC30, DNM1, DNMT3A, DNMT3B, DNMT3L, DNPH1, DOLPP1, DOP1B, DPEP3, DPM1, DPM3, DPP3, DPPA3, DPY30, DTD1, DTYMK, DUSP13A, DUT, DYNC2I2, DYRK4, EBPL,
ECHDC3, EDF1, EEF1AKMT1, EEF1B2, EEF1E1, EEF2KMT, EFHD2, EGR1, EHD3, EIF1AY, EIF4G2, ELAC1, ELMO1, EMC6, EMC7, ENG, ENGASE, ENSA, ENTHD1, ENTR1, EPB41L3, EPHA6, EPX, ERBB3, ERCC1,
ERG28, ERH, ERICH2, ERLIN1, ERLIN2, ERMARD, ERVH48-1, ERVW-1, ESD, ETFB, EVI5L, EVL, EXOC2, EXOC7, EXOSC6, EXTL2, F11R, F2RL1, FA2H, FADS2, FAH, FAHD1, FAM120B, FAM199X, FAM241A,
FAM76A, FAM78A, FAM90A1, FANCE, FARSB, FASN, FASTKD2, FBLN1, FBLN2, FBXL15, FBXL16, FBXO22, FBXO4, FCSK, FDPS, FDX1, FERMT1, FEZ2, FGFR1, FIS1, FKBP3, FLACC1, FLVCR2, FNDC10, FOSB,
FOXP1, FPGS, FPR1, FRA10AC1, FSAF1, FSCN3, FTCDNL1, FUCA2, FUOM, FURIN, FUT8, FXN, FYB1, GALNT11, GALNT2, GALT, GAMT, GAS2, GAS6, GATA2, GATA3, GATD3, GCM1, GCSH, GDI2,
GGACT, GGH, GINS2, GJA5, GJC2, GK, GKN1, GLDC, GLO1, GLRX5, GLYAT, GNAI1, GNAQ, GNB4, GOSR2, GPAA1, GPAM, GPC4, GPCPD1, GPNMB, GPX1, GPX4, GPX8, GRAMD2A, GREB1L,
GRHPR, GRK3, GRTP1, GSE1, GSTK1, GTF2B, GTF2H5, GUCY1A2, GUK1, GYG1, H1-0, H2AJ, H2AZ1, H3-3B, H3-7, H6PD, HACD2, HADH, HAGH, HAUS4, HBB, HDDC3, HDHD5, HEATR3, HEBP2,
HEMK1, HEMK2, HENMT1, HEPH, HERC3, HES6, HEY1, HGH1, HGSNAT, HIF1A, HIGD1A, HMGA1, HMGCL, HMGN1, HMGN2, HMGN3, HMGN4, HMGN5, HMOX2, HNRNPDL, HOOK2, HPDL, HRK, HS3ST3B1, HSD17B4,
HSD17B7, HSFX4, HSP90B1, HSPA2, HSPA5, HSPE1, HUNK, HYI, IFI6, IFNL1, IFT57, IGFLR1, IGSF9B, IL17D, IL17RD, IMMP1L, IMPA2, IMPACT, INAFM2, INF2, INSIG1, IQSEC1, IRX4, ISG15, ISOC1,
ITFG1, ITGA1, ITGAE, ITPK1, IVNS1ABP, JKAMP, JMJD4, JMJD7-PLA2G4B, JUP, KANK4, KANSL1, KAZALD1, KBTBD3, KCTD18, KHDC1L, KIAA0319L, KLF15, KLF2, KLHL25, KLK8, KLRG2, KRT19, KYAT3, L3HYPDH, LAGE3,
LAMTOR1, LAMTOR2, LAMTOR4, LAPTM4B, LDHB, LDLR, LDLRAD3, LEPROT, LEPROTL1, LGALS1, LGALS12, LGALS16, LGMN, LGR4, LIPT2, LMBR1, LMF1, LMNB2, LNX2, LPCAT1, LRP5, LRPAP1, LRRC14, LRRC23, LRRFIP1,
LRRN4, LSM11, LTAP1, LTBP1, LY6E, LY6L, LYPD2, LYRM2, LYRM7, MACROD1, MACROH2A1, MAD1L1, MAFB, MAGEA12, MAGEA3, MAGEA6, MAGEA8, MAGED1, MAGEF1, MALSU1, MAN1B1, MAN2A1, MANF, MAP2K6, MAP3K4,
MAP7D3, MAPK12, MAPK4, MAPRE1, MAT2A, MBLAC1, MBNL3, MCCC1, MCM5, MCM6, MCRIP2, MCUB, MDH1, MECR, MED16, MED7, MEST, METRN, METTL21A, METTL25B, METTL26, METTL6, MFAP5, MFSD1, MFSD6,
MGST3, MICALL2, MICOS10, MICOS13, MITF, MKNK1, MLYCD, MMAB, MMADHC, MMP15, MMP19, MMP2, MMUT, MOCS1, MOGAT2, MORF4L2, MPG, MPND, MPPE1, MPV17, MRAS, MRFAP1, MRPL13, MRPL18, MRPL20,
MRPL24, MRPL3, MRPL30, MRPL33, MRPL34, MRPL36, MRPL38, MRPL40, MRPL57, MRPL58, MRPS10, MRPS16, MRPS17, MSRB1, MSTO1, MTARC1, MTFR1, MTG1, MTHFD1, MTHFD2L, MTLN, MTMR6, MTX2, MUC1, MUC5B,
MUSK, MXRA7, MXRA8, MYCBP, MYH10, MYL12A, MYL12B, MYLIP, MYO10, MYO1E, MYO7A, NADK, NAE1, NAGA, NAGK, NAPRT, NAT14, NAV1, NBDY, NBPF1, NBPF14, NBPF15, NBPF19, NBPF20, NCAM1,
NCLN, NDUFA1, NDUFA13, NDUFA3, NDUFA6, NDUFA7, NDUFAB1, NDUFAF3, NDUFAF8, NDUFB1, NDUFB3, NDUFB4, NDUFB5, NDUFB8, NDUFS5, NDUFV3, NECAP2, NEK6, NEU3, NEURL1, NGLY1, NHERF1, NHLRC3, NHS, NICN1,
NIPSNAP2, NIT2, NKD2, NKX6-2, NLRP2, NMD3, NME3, NMRAL1, NOMO2, NOP10, NOP16, NPC2, NPIPA3, NPIPB6, NPRL3, NR1D1, NR1H3, NR2F1, NR3C1, NR6A1, NRIP1, NSMAF, NSMCE1, NSMCE4A, NSUN2,
NT5DC1, NUCB2, NUDT14, NUDT16, NUDT16L1, NUDT8, NUP210, NUP37, NXPH3, OAF, OARD1, OAZ1, OCIAD1, OCRL, OGT, OMA1, OR2F1, OST4, OTOR, OXLD1, PAICS, PAPOLA, PAQR3, PARP8, PATL2,
PATZ1, PBX1, PCDHAC1, PCDHB11, PCDHB2, PCDHGC3, PCK2, PCLAF, PCTP, PCYOX1L, PCYT2, PDCD5, PDE10A, PDGFA, PDIA4, PEBP1, PEMT, PEPD, PET100, PET117, PEX39, PFKFB4, PFKL, PFN1, PFN2,
PGAP6, PGP, PGRMC1, PHB1, PHKB, PHKG1, PHLDB2, PHYH, PI4K2B, PI4KA, PIGM, PIGU, PIGY, PIK3CB, PIK3R1, PIKFYVE, PIMREG, PITPNM1, PLAC1, PLBD2, PLCB1, PLCB2, PLD5, PLEKHG6, PLOD3,
PLPP6, PLTP, PLXDC2, PLXNB2, PLXND1, PMVK, PNMA1, PNMA8A, PNPO, POC1A, POGLUT1, POLA2, POLM, POLR2K, POLR2L, POPDC3, PPA2, PPDPF, PPM1B, PPM1L, PPM1N, PPP1CB, PPP1R13B, PPP1R35, PPP3CA,
PPY, PRADC1, PRDX3, PRG2, PRIMPOL, PRKAR1B, PRKCA, PRKCSH, PRODH, PRPF38B, PRR13, PSD4, PSMA1, PSMD6, PSME3, PSMG1, PSORS1C2, PSTPIP1, PTCD2, PTGDS, PTGES2, PTN, PTPN18, PTPRF, PTRH1,
PXDC1, PXMP4, PYCARD, PYCR2, PYCR3, PYGO2, PYURF, QDPR, QPRT, QSOX1, RAB11FIP4, RAB11FIP5, RAB17, RAB25, RAB34, RAB36, RAB3GAP2, RAB40B, RABL6, RALGAPA2, RAN, RAP1GAP2, RAP2A, RAP2C, RASGRF2,
RASSF2, RASSF7, RBM12, RBM3, RBM47, RBPMS, RBX1, RCC1L, RCN1, RDH11, REEP5, REEP6, RELL2, RER1, REX1BD, RFC4, RFT1, RFX5, RFXANK, RGS10, RHEB, RIN3, RING1, RIOK2, RMI2,
RMND5B, RNASEH2C, RNF130, RNF141, RNF170, RNF187, RNF7, ROBO1, ROGDI, ROPN1L, RP9, RPA3, RPIA, RPL27, RPL35, RPL39, RPL7L1, RPN1, RPP25L, RPS10, RPTOR, RRP7A, RSAD1, RTL8A, RTL8C,
RTN4, RTN4IP1, RTRAF, RWDD4, RXRA, RXYLT1, S100A10, SAPCD2, SARAF, SATB1, SC5D, SCAMP3, SCD, SCGB1D1, SCLY, SCOC, SCRN2, SCRN3, SDCCAG8, SDHAF3, SDHC, SDK1, SDK2, SDR42E2, SEC11A,
SEC14L4, SEC22B, SEC61B, SEC62, SECISBP2, SELENOH, SELENOM, SELENON, SELENOP, SELENOT, SELENOW, SEMA3A, SEMA6A, SEMA7A, SEPHS2, SEPTIN6, SEPTIN9, SERPINB1, SERPINB6, SERPINH1, SF3B5, SF3B6, SFMBT2, SFXN1, SFXN2,
SH3BP5, SH3D19, SH3GL3, SH3GLB2, SH3KBP1, SHISA5, SIGIRR, SIGMAR1, SIRT5, SKA2, SKAP2, SKIC3, SKIC8, SLAIN1, SLC12A3, SLC12A9, SLC13A3, SLC19A1, SLC25A1, SLC25A10, SLC25A11, SLC25A21, SLC25A23, SLC25A38, SLC25A4,
SLC29A1, SLC29A3, SLC31A1, SLC33A2, SLC35A1, SLC35A4, SLC35A5, SLC35B1, SLC35B2, SLC35C1, SLC35E2B, SLC36A1, SLC37A4, SLC38A10, SLC38A6, SLC38A9, SLC39A11, SLC39A4, SLC39A8, SLC45A4, SLC46A1, SLC49A4, SLC50A1, SLC5A2, SLC5A6,
SLC66A2, SLC66A3, SLC6A15, SLC6A19, SLC6A9, SLC7A2, SLC7A7, SLCO4A1, SLIRP, SLN, SLPI, SLX1A, SLX9, SMARCA2, SMDT1, SMIM1, SMIM19, SMIM20, SMIM26, SNAPC5, SNAPIN, SNRPD2, SNRPE, SNUPN, SNX17,
SNX2, SNX8, SOAT1, SOCS2, SORBS2, SORD, SOX12, SPARC, SPATA13, SPATA17, SPCS1, SPCS3, SPHK2, SPMIP8, SPON1, SPPL2A, SPRYD4, SPTSSA, SQLE, SRD5A3, SREBF1, SREBF2, SRFBP1, SRP9, SRPRB,
SRSF2, SRSF7, SRSF8, SSBP2, SSBP3, SSR4, SSU72, ST3GAL2, ST3GAL5, ST3GAL6, STAG3, STAP2, STARD3NL, STARD4, STARD5, STAT1, STAT6, STBD1, STEAP1, STMN1, STMP1, STRA6, STUB1, STXBP1, SUB1,
SURF4, SVIP, SYCE3, SYCP2, SYPL1, TAF12, TAF6L, TAF9, TAFA2, TAMM41, TBC1D5, TCEAL1, TCEAL4, TCF25, TCF7L2, TCFL5, TCTA, TEDC1, TEKT5, TFAP2A, TFB1M, TFDP1, TFDP2, TFF1, TGFBR2,
THEM4, THOC7, TIMELESS, TIMM8B, TIMMDC1, TIMP2, TKFC, TLCD1, TLE5, TLE6, TLX1, TM7SF2, TM7SF3, TMA16, TMBIM4, TMCO1, TMED3, TMEM106B, TMEM109, TMEM119, TMEM120A, TMEM129, TMEM132A, TMEM138, TMEM14A,
TMEM14C, TMEM167A, TMEM191B, TMEM191C, TMEM200B, TMEM203, TMEM214, TMEM219, TMEM230, TMEM242, TMEM272, TMEM35B, TMEM53, TMEM54, TMEM87A, TMSB10, TNFAIP3, TNFSF10, TNNI2, TNNT3, TOLLIP, TOM1, TOMM5, TOMM6, TOX4,
TPCN2, TPGS2, TPM1, TPMT, TRAF7, TRAPPC1, TRAPPC2L, TRAPPC6B, TRAPPC9, TRIM43B, TRIM56, TRIM6-TRIM34, TRIM60, TRIM9, TRIOBP, TRIP6, TSACC, TSPAN1, TSPAN3, TSPAN6, TTC12, TTLL1, TULP1, TXN2, TXNL4A,
TXNRD3, U2SURP, UBAC2, UBE2D4, UBE2E2, UGGT1, UGP2, ULBP1, UNC50, UQCC2, UQCC5, UQCR11, UQCRQ, URGCP, UROS, UXT, VAMP3, VAMP8, VGLL3, VHL, VIPAS39, VMA22, VPS25, VPS26B, VPS28,
VPS33B, VPS39, VPS52, VSIG2, VWA1, WASHC5, WBP1, WDR25, WDR4, WDR72, WFDC2, XAGE2, XTBD1, XYLB, XYLT1, YDJC, YIF1A, YWHAE, YWHAH, ZBTB3, ZC3H7B, ZCCHC3, ZCCHC9, ZDHHC12, ZDHHC24,
ZDHHC4, ZFX, ZHX1-C8orf76, ZMYND11, ZNF18, ZNF19, ZNF254, ZNF500, ZNF512B, ZNF593, ZNF704, ZNF706, ZNF74, ZNF747, ZNF771, ZNF782, ZNF789, ZNF829, ZNF83, ZNG1B, ZNHIT3, ZNRD2
